Set: CD247
Species: Homo sapiens
Database: Harmonizome dataset LINCS L1000 CMAP CRISPR Knockout Consensus Signatures
Description: CD247 molecule. The protein encoded by this gene is T-cell receptor zeta, which together with T-cell receptor alpha/beta and gamma/delta heterodimers, and with CD3-gamma, -delta and -epsilon, forms the T-cell receptor-CD3 complex. The zeta chain plays an important role in coupling antigen recognition to several intracellular signal-transduction pathways. Low expression of the antigen results in impaired immune response. Two alternatively spliced transcript variants encoding distinct isoforms have been found for this gene. [provided by RefSeq, Jul 2008] (NCBI Entrez Gene Database, 919)
Link: https://ncbi.nlm.nih.gov/gene/919
Set type: gene perturbation
Association: gene-gene associations by differential expression of gene A following perturbation of gene B
Measurement: gene expression by L1000 assay

Increased expression (249):
RPS4Y1, BEX1, SPARC, XPO7, TFDP1, CXCL12, LOXL1, EIF1AY, NRN1, SFRP1, CD200, ADO, PLAT, DPYSL3, ACAT2, EXOC5, PTPRN2, FABP7, ASCL1, AK4, CCNA2, KDM5D, KIF20A, GGH, CEP15,
COL1A2, TIMP3, SLC4A4, HMGB3, SCAMP1, IMPA2, C7, PRKD3, CPVL, ERLIN2, ANOS1, DPYD, ITM2A, RCN2, PLSCR4, GPC3, DLGAP5, LTA4H, NTS, ADGRL2, RGS5, BIRC5, CXADR, SRSF1, GTPBP8,
DHFR, FMO2, SLC35A5, NREP, F2R, PTPRD, NOVA1, CPE, MARCKS, CSE1L, TAF9B, MAGEA3, RPA3, ALDOC, GCA, ENO1, ASH2L, POLE2, FCGBP, KHDRBS3, ITGA4, SELENOP, NUDT21, TMEM38B, DIPK1A,
PLPBP, BHLHE41, FHL1, NR1D2, NPY1R, EGR2, RPRD1A, SPRED2, PLN, COL3A1, HMMR, GINS1, ANP32A, ACTA2, MRPL39, TYRP1, BCHE, LIG1, CACNA2D2, IFRD2, TMEM47, EML4, HEY1, PDHB, MEN1,
CXCL14, IPO5, CA9, COPS4, DZIP1, SLC39A6, TDP1, DMD, SDHD, B4GALT6, CDC42, LDB2, SALL2, RBBP4, FGFR3, PER3, AMD1, RTN1, TRMT5, NUBPL, PCYOX1, LGR4, PBK, PCYOX1L, SET,
PTTG1, POSTN, PCSK1, CEACAM5, DCTN4, CDCA4, PRR5L, NHS, FAM216A, C1QBP, CCND2, USP9Y, TRIP13, COMMD10, BNC2, BMPR1A, FAR2, CD300A, PRUNE2, ALG8, TMEM176A, NANOG, RGS1, CCT2, ICMT,
SUB1, KCNE4, BCL2, ACE2, IMPDH2, SMC2, RET, CAND1, SPTSSA, DPY19L2P2, CCKBR, REEP1, DLAT, NCAPD3, SRSF7, PTGER4, TSPAN6, CLNS1A, HOPX, PDE4B, LMO3, RAB23, EIF4E, CDKN3, EXD2,
ARPC5, TUBB2A, KIF15, TRPC1, FBLN5, HNRNPA3, NLGN4X, PRMT2, DLD, NEBL, CDKN2C, YEATS4, A2M, PRC1, THAP12, CDC42EP3, PCLAF, KLHL23, DUT, NR3C2, MDFIC, GATD3, ADAMTSL3, PRKD1, SERPINB4,
CSPG5, CEBPD, HS3ST1, PAK1, MTARC1, ETV1, CDKN1B, ADGRF5, TOP2A, CDH2, CDC7, SEC23A, HADHA, PTDSS1, AFP, RBM3, PRPSAP2, LMNB1, B3GNT1, SELL, PJA2, GSTA4, NFASC, FMO1, CDK1,
TFPI, DMAC2L, CADPS2, PADI2, LMAN1, GPM6A, SNRPD1, TFF1, CENPE, B3GNT2, APEX1, KIF1B, CANX, PLS3, LRP2, SIVA1, GNA13, EPRS1, NUP107, MAT2A, PDLIM3, ID4, C9orf40, FANCL

Decreased expression (249):
HSPA1A, HSPB1, CHAC1, IFI6, XIC, ISG15, METRN, MX1, CDKN1A, PERP, JCHAIN, DNAJB2, HMOX1, MT1X, BIK, CYP1B1, GPRC5A, CLU, PLAAT3, MVP, DSP, AMDHD2, RELB, POU2AF1, IFI27,
PLK1, VAMP8, SERPINB2, MT1G, TGFBI, SLC38A1, GADD45A, CXCL13, TPD52L1, ATF3, IGFBP2, FKBP11, ASNS, BMP4, RND3, OSR2, CFB, LCN2, RRAGD, POLDIP2, TGM2, FTH1, PARP12, SLC2A6, HSPA6,
SLC3A2, BTG1, APOD, KRT14, INPP4B, IRF7, TNFSF10, AKAP9, HERPUD1, STC2, PPP1R15A, IL1R1, TIPARP, ASS1, DDIT3, MZB1, BST2, NUPR1, MT1M, SLC7A11, CD55, PAX5, MT1E, ECM1, RHOD,
JUNB, IRS2, HSPA2, ZNF91, TPSAB1, VGLL4, AKAP8L, NFATC3, ADIRF, PLK2, IL32, DNAJB1, RNASE1, UBE2L6, TNIP1, PMP22, CCN3, FOXO1, KLHL24, KLK11, TRIB1, ACSL1, CPA3, GBA1LP, PDLIM4,
QPRT, MCOLN1, PLXNB2, MT1H, CD9, TYMP, ISG20, SLC7A5, BRD4, CTSA, TIMM22, SOD2, IER5, OASL, IFIT1, IRF9, TNFRSF12A, SMAD3, SIK1, TPD52L2, SLC30A1, RABEP2, TCL1A, RRAGC, ABHD3,
LRP4, HSPH1, IFIT3, PLEC, EIF5B, SFN, ALOX5, MICB, STAT6, H1-0, H2BC5, SLC16A6, IFI35, DUSP5, NXN, MAP1LC3B, NEU1, RAB13, H2AC8, GCNT3, SLC31A2, CHN1, PENK, LEF1, ENAH,
CCNG2, PTP4A1, LTBP2, MT1F, CEBPB, SPON2, MGLL, DDIT4, HERC6, IFI44L, DLX5, CYB5R1, CD79A, RNF6, RIN2, LHFPL2, CLCN7, PYCARD, CD19, H2BC21, BLNK, PRSS8, GPR137B, COMT, PMEPA1,
TGFB1, FADS3, SLC39A4, SQSTM1, CXCL8, PXDC1, ZNF394, H1-2, ARL8B, TAX1BP3, GDPD3, YBX3, LIMS1, HBD, BBLN, S100P, SRCAP, TAPBP, H2AC6, TOB1, TPD52, TSC22D1, REG1A, SULT1A1, MMP7,
MAD1L1, TPST2, CEBPG, MBOAT7, OFD1, TNFSF9, RELA, NCDN, FSTL3, USP18, CHST15, IGF2R, KRT17, LTBR, CLIC3, GALNT3, RAB9A, ATF4, RHOF, IL1RN, XAF1, SEPHS2, HGD, CFD, SCUBE2,
MYO10, SNAP23, ABHD4, NT5E, RBM47, CHMP4A, ATF7IP, CLN3, MT1HL1, EGR1, HTATIP2, UPP1, COL7A1, ZSWIM8, CNOT3, MLLT11, OSBPL2, MLPH, ARPC4, MMP19, S100A11, BAD, SLC1A1, SH3BP4
